Organism: Homo sapiens
Source: Enrichr library RNAseq Automatic GEO Signatures Human
Set type: genes differentially expressed between conditions of a GEO RNA-seq study

Up-regulated or higher (250):
ABLIM3 ACSF2 ADAMTS10 ADAMTS15 ADCY7 ADD3 ADSS1 AFAP1L2 AKT3 ALDH1A1 ALDH2 ALDH3B1 ALDH5A1 ALDH6A1 ANO6 APOL6 ARNT2 ARPIN ASAP2 ATG16L2 ATP13A3 ATP2A3 ATP9A BAZ2B BIVM
BMAL2 BMP8B BMPR2 BRIP1 CACNG4 CADM1 CALD1 CAMK1D CAPG CARMIL2 CBFA2T2 CCDC50 CCM2L CCN2 CGB8 CLYBL CMTM4 COL1A1 COL27A1 COL4A3 COL4A4 CPNE4 CRLF1 CRYL1 CTB-60B18.15
CTNNBIP1 CYBRD1 CYP24A1 CYP26B1 DCAF16 DCBLD1 DCDC1 DDB2 DDX60L DIAPH2 DMBX1 DNAAF9 DNMT3A DOCK1 DOCK2 DTX3L DYSF EBF4 EEA1 EEIG2 EIF4E3 ELK3 ELK4 EMB EML1
ERBIN EXD3 F2R FAHD2B FAM171A1 FBLIM1 FBLN7 FBXW4 FCGRT FGD4 FGF2 FHOD3 FRMD6 FURIN GADD45B GALNT1 GALNT10 GAS6 GATAD1 GCA GNPTAB GOLGA8N GPC6 GREM1 GSDMD
H6PD HAPLN3 HAVCR1 HECA HGSNAT ICA1L IDH2 IFITM2 IFITM3 IGF2 IGF2BP3 IGSF3 INPP4B IQGAP3 IRF5 JADE1 JUNB KANK4 KCNQ1 KCNS3 KLC4 KLF12 KLF7 KLHL36 KREMEN1
KRT80 LACTB2 LAMC2 LFNG LIX1L LMNTD2 LRRC37BP1 LRRC8C LTBP2 LTBP4 MAGED4B MDGA1 MEX3C MFGE8 MIB1 MICAL2 MIF4GD MITF MOB1A MT-CO1 MT-CO2 MT-ND4 MT-ND4L MT-ND5 MT-ND6
MTRNR2L1 MXD3 MXD4 NCF2 NINL NIPAL4 NKAIN4 NNT NPEPL1 NR3C1 NR5A2 NRBP2 OPRL1 PARP14 PARP9 PBX3 PCED1B PCSK6 PDGFB PGGHG PLEK2 PLEKHA7 PLXNA3 PPP1R3E PRKCA
PRKD3 PROCA1 PRRG4 PRRT2 PRSS23 PSME1 PTBP3 PTP4A3 PTPN21 PTPRA PTPRK PYGL RAB27A RALGPS1 RASGRP1 RASSF2 RBMS3 RDX RHOU RIMS3 RNF38 RP5-862P8.2 SAMD11 SBF2 SEC14L2
SEMA3E SEPTIN8 SERPINE1 SFRP4 SFXN3 SIRPA SLC16A4 SLC25A37 SLC2A12 SLC4A7 SLC9A7 SMAD7 SMURF2 SORT1 SPOCK1 STAT5B TCEA2 TFDP2 TGFB1I1 TGFBI TGFBR1 TIMP3 TMEM150C TMEM44 TMEM91
TNFSF12 TP53 TP53I3 TP63 TPM1 TRAM1 TSHZ3 TSPAN2 TUB TUBA1A TUFT1 TXNRD3 UACA ULK2 VAMP2 VGLL3 VPS39 WIPF1 WIPI1 WNT3 XRN1 YPEL1 ZFP36L1 ZNF185 ZNF362

Down-regulated or lower (250):
AARS1, ABCB6, ABCD3, ABCF1, ABHD6, AC240274.1, ACOX2, ADSL, ALAS1, ANKEF1, AP1S1, ARMC7, ARRB2, ATP2B1, ATP6V0B, AVPI1, BAG3, BATF2, BIN1, BRMS1, BSG, BYSL, C1QBP, C4BPA, CBR1,
CCND3, CCNJL, CCT2, CDC25B, CDC37, CFAP298, CHAC1, CNPY2, COA4, COA7, CTD-3138B18.4, CYB5D1, CYREN, DCUN1D5, DDC, DDIT3, DDIT4, DDX21, DDX31, DDX56, DHCR24, DOK7, DOLK, DPH2, DTYMK,
DUSP4, DUSP5, EARS2, EBNA1BP2, EDF1, EHD1, EHF, EIF3K, EIF4A1, EIF5, EMC1, ENC1, ENTPD6, EPAS1, ERVK3-1, ETF1, EZR, FAHD1, FARSB, FASTKD5, FBXW10B, FERRY3, FLCN, FMNL1, FTH1,
FTSJ3, GALNS, GAPDH, GEMIN5, GLRX2, GLRX3, GPATCH4, GPCPD1, GRPEL1, GRWD1, GTF3A, HEXIM1, HM13, HMGCR, HSP90AA1, HSP90AB1, HSPA14, HSPA4, HSPA9, IARS1, IDH1, IFRD1, IL6R, INA, IPPK,
KCNF1, KCNK5, KIF3B, KLF4, KRT18, KRT8, LASP1, LDHA, LMAN2L, LSG1, LSM4, MAK16, MALL, MAP2K3, MCTP1, MEA1, MICA, MLX, MRPL1, MRPL20, MRPL27, MRPL46, MRPL57, MRPS12, MRPS23,
MRTO4, NAA38, NAMPT, NEU1, NFIL3, NLE1, NME1, NOB1, NOC2L, NOL10, NOL12, NOL7, NOMO1, NOMO2, NOP16, NOP2, NPC1, NQO2, NSUN2, NUDC, OAS1, OSGIN1, OVCA2, P4HB, PAGR1,
PCSK9, PDHX, PELO, PES1, PGK1, PKM, PMM2, PNO1, POLR1E, POLR3K, POP4, PRMT5, PRPF4, PSAT1, PSMA7, PSMB4, PSMB5, PSMB6, PSMB7, PSMC3, PSMC4, PSMD12, PSMD13, PSMD6, PSMG3,
PUS1, QSOX2, RAB10, RAB3IL1, RAB5IF, RAD51C, RHOB, RHOV, RNASEH1, RNF43, RPS19BP1, RRP36, RRS1, RTN4IP1, SARM1, SBDSP1, SCD, SDHB, SEC23B, SEC23IP, SEMA6B, SFN, SGSM1, SLC20A1, SLC39A14,
SLC3A2, SLC45A4, SLC51B, SPDEF, SPNS2, SRBD1, SREBF1, SRPRB, SSRP1, STC2, STRAP, SYNM, TACC2, TCP1, TDG, TESC, TFRC, TGFBR3, TIMM10, TIMM17A, TIMM23, TIMM8B, TMED3, TMEM115, TMEM208,
TMX2, TNFRSF10A, TOB1, TOP1, TPBG, TRAPPC2L, TRMT112, TRMT6, TRNP1, TXNDC11, U2AF2, UAP1L1, UFD1, UPK3B, USB1, UTP4, VCF1, VDAC2, WDR3, WDR43, WDR77, YRDC, ZFR, ZNF317, ZPR1

Gene set: Age-Induced Methylmalonic Acid Accumulation GSE127001 1
Study: GSE127001
